CCNE1
Homo sapiens, Harmonizome dataset CM4AI KOLF21J CRISPRi Gene Perturbation Atlas

cyclin E1. The protein encoded by this gene belongs to the highly conserved cyclin family, whose members are characterized by a dramatic periodicity in protein abundance through the cell cycle. Cyclins function as regulators of CDK kinases. Different cyclins exhibit distinct expression and degradation patterns which contribute to the temporal coordination of each mitotic event. This cyclin forms a complex with and functions as a regulatory subunit of CDK2, whose activity is required for cell cycle G1/S transition. This protein accumulates at the G1-S phase boundary and is degraded as cells progress through S phase. Overexpression of this gene has been observed in many tumors, which results in chromosome instability, and thus may contribute to tumorigenesis. This protein was found to associate with, and be involved in, the phosphorylation of NPAT protein (nuclear protein mapped to the ATM locus), which participates in cell-cycle regulated histone gene expression and plays a critical role in promoting cell-cycle progression in the absence of pRB. Two alternatively spliced transcript variants of this gene, which encode distinct isoforms, have been described. Two additional splice variants were reported but detailed nucleotide sequence information is not yet available. [provided by RefSeq, Jul 2008] (NCBI Entrez Gene Database, 898)

Set type: gene perturbation
Association: gene-gene perturbation associations by differential expression of gene A following perturbation of gene B
Measurement: gene expression by RNA-seq

Increased expression (253):
PRSS22, BPIFC, DUSP26, LMOD2, TGM1, PGM5, PITX3, EPCIP, GJB1, HBA2, VILL, ANXA1, TUBA4B, GPR179, UBQLNL, GYS2, TNFRSF13C, OR9H1, YIPF7, PCDHB10, FAM186A, CFAP45, DUSP29, SLC17A2, GALNT15,
TMPRSS7, ADH1A, OR52E5, OPRL1, MUC5B, GABRA1, AIFM3, PAX3, LY6K, BMP8B, SLC30A2, SPATA22, HEPACAM2, GIMAP2, COPZ2, SLC39A4, HBM, SPEM1, LBX2, ALX3, ACOT12, MPL, TMC8, KRT81, SOWAHB,
TRPV3, DOK7, GC, PCDH8, TNFSF8, RGPD4, ABCC12, ANKK1, TMEM89, ETV2, SPDYC, PRB2, PCDHA7, CAPN14, FOXD1, SECTM1, ACTL10, ATP13A4, MEP1A, SRL, PCDHB11, CFAP99, CDKN2A, CELA2A, NHLRC4,
UTS2, DNASE2B, LRIT3, C3orf80, CYP2F1, CHRD, OR5P3, PGA5, SHC4, NOB1, FABP1, TRIM10, ADRB2, MUC6, PCDHB8, PDLIM1, IMPG1, AFM, MLANA, RNF183, CST11, HAL, NYAP2, NPIPB8, MYO7B,
LRRN4CL, WDR87, SCGN, SCG2, CDKN2B, CPHXL, GRK7, RETNLB, TTI2, DUOX2, LCN1, RNASE11, SCRT2, SULT2A1, C11orf16, KLHL6, ACP7, CMTM3, PMP2, TIGIT, CABP5, RINL, MUCL3, IGFBP7, CNTF,
MINDY4B, PRR20G, CIMIP7, NPBWR1, COXFA4L3, SH2D1A, CLEC1A, ESPNL, GPRC6A, CCNA1, BTG4, SLC36A2, RIIAD1, PDCD1LG2, AGER, WDR3, ENTPD3, C22orf42, VWA3B, LRRK2, CIMIP4, CALR3, RBM24, GFRAL, CETP,
ARL15, GPR35, MEIG1, FXYD2, ERVW-1, DBH, GPD1, ASCL1, ZNF648, MMP12, GIPC3, TPH1, PODN, GAD2, LTB4R2, SPAG1, ZNF558, IL23R, PCDHGA9, OR13C4, PFKFB1, ANGPTL6, NAP1L3, IL10RA, FZD1,
SYTL4, PRAP1, VSIR, CFAP119, GLT6D1, CYP4Z1, TEX35, TTC36, ANXA8, SPDYE2B, GREM1, DDX4, RPP25, SERPINE2, SCAMP3, NTNG2, HTR2C, PTPN5, TPPP2, STYXL2, YWHAZ, ZNF853, DBN1, MCM4, ROBO4,
SOCS1, EPN1, CRYGB, RILPL1, BTBD19, ZNF205, DUSP8, ZNF157, ZNF282, RCAN2, BMAL1, ATAD2B, RFC4, RETREG1, HIRIP3, ATF3, MTERF1, DGKZ, TP53, C5orf34, ATP1B2, PDHX, RAB21, ZFYVE1, INAVA,
GINS4, ECI2, RTL8C, MED16, ABHD16A, PQBP1, HELZ2, C19orf12, OTOG, MEGF10-DT, CAMK4, SLAIN2, ZBTB9, ATP2C2, UBTF, AIP, PKDCC, NUDT14, TMX4, CCDC158, C19orf53, KCNAB2, AHDC1, WSB2, INCENP,
ZKSCAN5, TCF3, CPA6

Decreased expression (110):
- HSPB6 (heat shock protein family B (small) member 6)
- THSD8 (thrombospondin type 1 domain containing 8)
- MYOZ1 (myozenin 1)
- ARSI (arylsulfatase family member I)
- MAFA (MAF bZIP transcription factor A)
- LCN10 (lipocalin 10)
- ZMYND15 (zinc finger MYND-type containing 15)
- GNG8 (G protein subunit gamma 8)
- DES (desmin)
- LATS2 (large tumor suppressor kinase 2)
- AZGP1 (alpha-2-glycoprotein 1, zinc-binding)
- TMEM132D (transmembrane protein 132D)
- PRSS41 (serine protease 41)
- TXLNB (taxilin beta)
- NLRC4 (NLR family CARD domain containing 4)
- LRRC56 (leucine rich repeat containing 56)
- ADIRF (adipogenesis regulatory factor)
- ACTR3C (actin related protein 3C)
- DCST1 (DC-STAMP domain containing 1)
- SLC25A26 (solute carrier family 25 member 26)
- PDE7B (phosphodiesterase 7B)
- F7 (coagulation factor VII)
- LCN15 (lipocalin 15)
- A1CF (APOBEC1 complementation factor)
- THRSP (thyroid hormone responsive)
- MUSK (muscle associated receptor tyrosine kinase)
- RAB2A (RAB2A, member RAS oncogene family)
- UBE2G1 (ubiquitin conjugating enzyme E2 G1)
- ZDHHC11B (zDHHC palmitoyltransferase 11B (putative))
- GTSF1 (gametocyte specific factor 1)
- CD200R1 (CD200 receptor 1)
- ZGLP1 (zinc finger GATA like protein 1)
- GATA4 (GATA binding protein 4)
- ABO (ABO, alpha 1-3-N-acetylgalactosaminyltransferase and alpha 1-3-galactosyltransferase)
- ZCRB1 (zinc finger CCHC-type and RNA binding motif containing 1)
- RSPH9 (radial spoke head component 9)
- OTOF (otoferlin)
- CCN3 (cellular communication network factor 3)
- IRF2-DT (IRF2 divergent transcript)
- HRH3 (histamine receptor H3)
- GLIPR1L2 (GLIPR1 like 2)
- ITGA11 (integrin subunit alpha 11)
- MYH15 (myosin heavy chain 15)
- TAOK1 (TAO kinase 1)
- ATP13A3 (ATPase 13A3)
- IZUMO1 (izumo sperm-oocyte fusion 1)
- BECN1 (beclin 1)
- PEBP4 (phosphatidylethanolamine binding protein 4)
- UPK1A (uroplakin 1A)
- CCDC27 (coiled-coil domain containing 27)
- C1orf167 (chromosome 1 open reading frame 167)
- ZNF575 (zinc finger protein 575)
- TEX12 (testis expressed 12)
- RERG (RAS like estrogen regulated growth inhibitor)
- ACCS (1-aminocyclopropane-1-carboxylate synthase homolog (inactive))
- BGLAP (bone gamma-carboxyglutamate protein)
- DPH3 (diphthamide biosynthesis 3)
- C3orf18 (chromosome 3 open reading frame 18)
- CPNE3 (copine 3)
- TRIM38 (tripartite motif containing 38)
- TM6SF2 (transmembrane 6 superfamily member 2)
- DYRK1B (dual specificity tyrosine phosphorylation regulated kinase 1B)
- FSCN3 (fascin actin-bundling protein 3)
- OPN1SW (opsin 1, short wave sensitive)
- REC114 (REC114 meiotic recombination protein)
- DCAF12L1 (DDB1 and CUL4 associated factor 12 like 1)
- PPP1R26 (protein phosphatase 1 regulatory subunit 26)
- RPRD1A (regulation of nuclear pre-mRNA domain containing 1A)
- ADCK1 (aarF domain containing kinase 1)
- LRRK1 (leucine rich repeat kinase 1)
- PHYH (phytanoyl-CoA 2-hydroxylase)
- LRRC27 (leucine rich repeat containing 27)
- XPC (XPC complex subunit, DNA damage recognition and repair factor)
- BCAS2 (BCAS2 pre-mRNA processing factor)
- MDGA2 (MAM domain containing glycosylphosphatidylinositol anchor 2)
- C8orf88 (chromosome 8 open reading frame 88)
- CACUL1 (CDK2 associated cullin domain 1)
- DEF8 (differentially expressed in FDCP 8 homolog)
- UBAP2L (ubiquitin associated protein 2 like)
- RSL1D1 (ribosomal L1 domain containing 1)
- FRA10AC1 (FRA10A associated CGG repeat 1)
- SDC4 (syndecan 4)
- MRPS17 (mitochondrial ribosomal protein S17)
- MYO6 (myosin VI)
- PMM2 (phosphomannomutase 2)
- MREG (melanoregulin)
- KIAA0232 (KIAA0232)
- SNAPC1 (small nuclear RNA activating complex polypeptide 1)
- CD200R1L (CD200 receptor 1 like)
- TICRR (TOPBP1 interacting checkpoint and replication regulator)
- SLC36A4 (solute carrier family 36 member 4)
- SHMT1 (serine hydroxymethyltransferase 1)
- PEG10 (paternally expressed 10)
- MCF2 (MCF.2 cell line derived transforming sequence)
- ST7 (suppression of tumorigenicity 7)
- SPAG9 (sperm associated antigen 9)
- RAB10 (RAB10, member RAS oncogene family)
- CDK18 (cyclin dependent kinase 18)
- CD59 (CD59 molecule (CD59 blood group))
- RGP1 (RGP1 partner of RAB6A GEF complex)
- SPATA7 (spermatogenesis associated 7)
- TOX3 (TOX high mobility group box family member 3)
- MAP6 (microtubule associated protein 6)
- ECEL1 (endothelin converting enzyme like 1)
- PANO1 (proapoptotic nucleolar protein 1)
- SLC41A3 (solute carrier family 41 member 3)
- CBR3 (carbonyl reductase 3)
- PLPPR4 (phospholipid phosphatase related 4)
- ZNF35 (zinc finger protein 35)
- SLC17A9 (solute carrier family 17 member 9)
